Organism: Homo sapiens
Source: KnockTF
Method: differential expression after knockdown or knockout of a transcription factor or cofactor; direction is not given

Most changed genes, in the source's order (500):
MIR9-1HG, CCNO, HLA-DQA1, TMEM132E, NPPC, MIR1282, S1PR1, CHST8, CD163L1, LDHC, OCIAD2, KCNJ6, SMOC1, MIR1204, GIPR, MIR1914, GAL, MIR570, HLA-DPB1, TFCP2L1, TMPRSS2, HEYL, NRN1, SLC38A11, KIRREL3,
ITGBL1, KRT19, SNORD38A, ENTREP2, NXPH1, POTEE, FOSB, CRABP1, LUM, ADRA1B, AMZ1, GRIK1, HTRA3, RRAD, CDSN, ACTG2, CD79A, MIR647, SNORD139, SQOR, DMBT1, KCND3, COXFA4L3, MIR1304, SNORD26,
SNORD57, CDH13, RBP7, IRX4, MIR3916, SNORD33, SNORD35A, SYT4, MARCHF10, HLA-DMB, STYK1, FXYD5, SLFN11, LHFPL5, SCG3, SNORD83A, VAMP8, COL8A1, CCND2, CRYBB1, NFIA, SOX18, DLL4, NKAIN4, HLA-DOA,
RASGRP3, SNORA57, TNFRSF11A, CALHM5, ICA1, MIR221, SIRPA, NPPB, FLJ16779, ARHGAP9, LOC100132215, MADCAM1, NNAT, PIK3AP1, PITX3, RIMS2, STXBP6, DSC2, MFNG, C1QTNF12, ISL2, CD180, SLC16A6, SNORD4A, CYP1B1,
CFH, IRF5, GRIN1, STMN4, RALGPS2, MMP25, LTK, RNU4ATAC, SNORA24, SNORD50B, SYPL2, DLL3, SLC47A2, NPM2, MYH7, GCH1, FRMPD4, FAM167A, CRB3, SACK1H, ITGA11, LCN12, MGP, MPPED2, POM121L9P,
RUNDC3B, SMPDL3B, SNORD24, TMPRSS3, TSLP, STC2, ELAVL3, VGF, THY1, HERC5, HLA-DRB1, PNMT, CLDN7, BGN, CDKL2, SNORD104, GARIN1B, ICOSLG, TNFRSF10A, ACTA1, ITGA2B, SNORA25, SNORD10, UNC5B, TRIM55,
TNFSF10, HLA-DPA1, DMRTA2, NID2, SHOX2, BICDL1, EGR3, FOXB1, HEPACAM, H4C9, INSRR, LRRC26, MAL, MIR635, OMP, RPRML, SLC5A10, TERC, HRK, PAK6, CDH11, EPS8L2, ZMAT4, TAF4B, SCN4B,
ZNF423, ACVR1C, ENPP4, KCNJ12, SYT6, TNFSF9, HES5, AP1M2, MYBPHL, POTEF, MEG3, ANO7, FAM241A, CHKB-CPT1B, CHRDL1, CLEC14A, FUT5, GLB1L3, GMFG, GNRH2, HLA-DRB5, LHB, MAGEE2, MYL1, NDST4,
NRADDP, NRXN2, CIMAP1B, SNORD2, SP140, CCN4, ZNF630, MGLL, CACNA1H, HLA-DQB1, STXBP2, APOC1, C1orf115, IL1A, NHLH1, CRISPLD2, GDNF, LOC100130331, HLA-G, CRB1, ELFN2, WIPF3, GRIK4, ATP5F1EP2, PABPC5,
ZP4, MIR762, LBX2, UGCG, SNORA33, CACNG1, TRAF1, ALOX5, TMEM191A, NMB, CHI3L1, ACP5, ADAM21P1, AIRE, ANKRD33, AOC3, COL1A2, DNAH11, DSP, GALR2, GPR45, PAH, PCDHA1, PKLR, PRH2,
SCNN1G, SNORA21, SNORA5A, SNORD56, SULT1A2, NTSR1, CASP4, BIRC3, HBEGF, EML6, HTR2A, RFESD, SNORD23, SERPINA5, TMC6, EGR2, BCAN, SPHK1, CYP27B1, GDF9, GMNN, CLDN1, AJAP1, HCN4, IPCEF1,
SH3GL1P2, SNORD29, SNORD48, TACSTD2, ZFHX4, CD74, HRH2, LY6K, SNORD36A, RNU11, ARRB1, SNORD47, CA4, HLA-DRB6, KCNK6, GPR17, PARP8, LZTS1, C1orf162, C20orf144, CLRN3, CNTN4, EPCAM, ESPNP, ALKAL2,
TAFA3, FGD2, GALR3, HNRNPA3P1, ITGB2, LY6E, LY75, MIPOL1, MUC12, NKD2, NPR1, NUP62CL, PCDHGB8P, PLAC8L1, RNF5, RTN4RL1, SLAMF6, SLC23A1, SNORD102, SNORD30, SNORD97, ZNF215, CLDN23, PRELP, LRRC17,
PLCH2, PRDM12, LOC100132111, AKAP14, NPTX1, ADAP2, ELMO1, PKP1, GALNT6, HES7, PRSS33, SNORD68, MB, SLC15A1, SNORD110, SNORD35B, TPD52, FLRT2, ALOX12B, CTCFL, DRC11, KLF14, SHE, SNORD38B, SNORD99,
HLA-DRA, BGLAP, TNNT1, C2orf66, PPCS, TOGARAM2, CSMD1, MIR25, RASSF9, SNORD32A, SNORD44, EGLN3, RFPL3S, CACNA1A, AK4, MEGF6, PPM1H, HTATIP2, TBX18, FOXE1, SFN, GPR18, ZNG1F, HLA-DMA, SNORD55,
PERP, MMP19, ADAM8, ALDH1A1, C2CD4D, ECRG4, CCDC33, CD27, COL13A1, DBIL5P2, DMBX1, DMKN, EMBP1, EMILIN3, F13A1, FTLP10, GPD1, GRM5, H3C2, HPCAL4, HYMAI, IL10RA, KCNA3, KCNK3, KMO,
LCNL1, LOC100131496, LOC400685, MIP, MIR210, MIR2861, MYPN, NTRK1, PCDHA2, PRKCH, RASGRP2, SLC26A9, SLC35F4, SNORA14B, SNORA44, SNORD16, SNORD19, SNORD27, SNORD36B, SNORD45A, SPTBN4, SRRM3, STEAP4, TBX15, TEX15,
TMEM171, TUBB1, ZNF826P, ANKRD1, C5AR1, STYXL2, RNF128, KRT7, ACTN2, NRN1L, CAPNS2, CLDN9, RTN1, SNORA67, ACTC1, DDR2, CDH3, STUM, ICAM4, TNK1, ADAMTS18, RPS6KL1, ARHGAP22, GPNMB, H2BC17,
PDIA2, SSPOP, TYMP, ZNF890P, SPINT1, AGMAT, ICAM5, CST6, LAG3, IL23A, TEK, IL11, KCNN3, RINL, C20orf203, CLEC4E, CCNP, DSCAM, ENPP3, EPGN, CALHM6, FNDC1, HCRTR1, KCNC4, LOC440896,
NRK, NUDT13, PPM1N, S1PR4, TMEM40, UNC5D, ZNF385B, UGT8, GLYATL2, IL32, SNORD96A, SRCIN1, GLS2, SERPIND1, SLFN5, SNORD88B, CILP2, TP73, ARRDC2, KCNS1, HRH1, COPZ2, ARC, FGF17, H3C13

Perturbed factor: CREBBP (DataSet_03_356)
